Gene set: MYC ACTIVATION  21 DAYS MOUSE GSE4356 CREEDSID GENE 754
Species: Mus musculus
Database: Enrichr library TF Perturbations Followed by Expression
Study: GSE4356
Set type: genes differentially expressed after knockdown, knockout, mutation or overexpression of the named gene
Resource: http://www.ncbi.nlm.nih.gov/geo/

Up-regulated or higher (281):
Ube2t, Mia2, Tomm7, Igsf8, Pacrg, Smoc1, Csnk1e, H2az1, Hes6, Gtf3c1, Lpp, Rac1, Tmod3, Marchf7, Phldb1, Psmc6, Glrx3, Gc, Sf3b5, Pspc1, Cxcl1, Elovl2, Uqcrc2, Ect2, Pitpnm1,
Rad21, Sqstm1, Psma5, Prdx5, S100a6, Rasal1, Lrrc8a, Slc66a3, Top2b, B4galnt1, Rhoq, Kmt2a, Pclo, Ccng1, Fbp1, SAA3P, Eid1, Ptp4a1, Marcks, Kmt2e, Rufy3, Inca1, Col3a1, Sinhcaf, Pdk3,
Gmip, Actr6, Pls3, Utp4, Ppp1cc, Kl, Wdr55, Arg1, Rpa3, Rasa3, Specc1, Clk3, Dek, Xpo6, Ctsl, Tagln, Mis18bp1, Retreg1, Cadps, Jmjd6, Lpin1, Mettl5, Spsb1, Rorc, Gnpnat1,
Maged2, Ythdf3, Septin10, Smc4, Apbb1ip, Rab18, Slc37a4, Pnrc2, Rbbp4, Etfbkmt, Gadd45b, Lrpprc, Hmgcs1, Cidea, Slc9b2, Agt, Hmgb3, Ndrg4, Mllt11, Ccnb2, Gtf2a2, Rbm38, Brca2, Sox4, Sptbn1,
Pdcd4, Ap3s1, Ilf2, Med28, Gdf1, Ccnc, Ndufab1, Ubl3, Nptn, Dctn3, Dnm1, Higd2a, Basp1, Cct8, Ptch1, Cdca7l, Inpp5k, Pdap1, Tcf12, Alas1, Gdap1, Cks2, Ugt1a10, Tfdp1, Jpt1,
Stam, Ppy, Lsm3, Sprr1a, Ndufa7, Mtpn, Tnks2, Npm1, Rgs2, Celf4, Rpl13a, Dock7, Pld3, Plekha5, Hycc2, Stmn1, Myt1, Nt5dc2, Sf3b6, Ttc14, Klf10, Crnkl1, Mrpl35, Mcee, Lrrfip1,
Pdk1, Cdc20, Vapb, Plk4, Tle1, Mterf2, Rab33a, Egr1, Uchl1, Ccnb1, Rtn1, Cstb, Ak1, Fam216a, Btg1, Mxi1, Hdc, Pno1, Api5, C12ORF57, Kdelr3, Pcid2, Cited2, Rcn1, Ldb1,
Dab2ip, Ssb, Dusp16, Tsku, Sh3bgrl, Laptm4a, Cyp7b1, Arhgap21, Sos2, Ccng2, Tspan4, Tm7sf3, Pdcd2, Fabp7, Atl2, Ptk2b, Sem1, Peli1, Strn3, Dnaaf10, Ank1, Bzw2, Snrpe, Dpysl4, Tbp,
Txnip, Btf3, Psat1, Ckap5, Hpca, Ywhah, Dlk1, Pfdn2, Pnck, Lmo7, Comt, Cd81, Tbca, Glrx, Pde1b, Hmgb2, Ash1l, Glb1, Ndufa6, Kdm3a, Angel2, Ankrd28, Bzw1, Prkar1a, Ramp1,
Nsg1, Golim4, Nop58, Nup54, Cox6b2, Calb1, Nudt21, Stmn4, Cck, Oprl1, Slc6a15, Palm, Acta2, Agfg1, Fnbp4, Strap, Myef2, Fam120a, Calm1, Ran, Tpm1, Acsl5, Jun, St6galnac5, Pnpt1,
Bcap29, Lpin2, Fxyd1, Fbxo21, Serpine2, Postn, Carm1, Zmym4, Dpy30, Cacul1, Sp3, Arf1, App, Hmgb1, Marcksl1, Rhob, Ehmt2, Txndc16, Tuba1a, Rnasek, Ube2g1, Foxo3, Ank3, Serinc3, Septin7,
Smc2, Ndufa9, Klhl7, Lgals1, Rogdi, Bmi1

Down-regulated or lower (264):
A4galt Aass Abcc8 Ablim1 Adipor2 Adora1 Adsl AFG3L1P Agpat3 Aifm1 Anxa11 Arfgap3 Arhgef5 Arl6ip4 Atp6ap2 Atp6v0b Baiap2l1 Bcat2 Bckdhb Bex1 Cacnb3 Ccdc28b Ccl5 Cct4 Cd24a
Cd72 Cd79b Cel Cela1 Cela2a Cerk Chchd10 Clasrp Coch Coil Col13a1 Col7a1 Commd6 Commd7 Copz2 Coq9 Cpsf3 Crcp Creld2 Csnk1g2 Cstf3 Ctrb1 Ctrl Ctsz Cuzd1
Cyfip2 Ddt Defb1 Dennd4c Dio1 Dmbt1 Dnajb1 Dnajb11 Dnajb2 Dnase1l2 Dohh Dph5 Dscaml1 Dus1l Dusp11 Dusp12 Dynll2 Ece1 Eef2 Elavl1 Emcn Entr1 Ergic2 Ero1b Esrp1
Ext1 F11r Fabp3 Fah Fam151a Fam98a Fhdc1 Fhod3 Fkbp11 Fkbp1b Fkbp2 Fkbp4 Frzb Fut8 Fxn G6pc2 Gadd45g Gatm Gbf1 Gcat Gga2 Gimap1 Gimap4 Gmppb Gnmt
Gorasp2 Gstk1 H1f2 Hnrnph3 Hspa1a Hspa1b Hspa8 Hspe1 Hsph1 Dap Icam2 Ifi211 Ift20 Igkc Iglc2 Ik Il1r1 Ints3 Irf3 Irf8 Jchain Kazald1 Klk1 Kyat3 Lamb2
Ldlr Manf Mars1 Mcfd2 Mien1 Mroh1 Mrpl23 Mrpl28 Mrpl4 Mrps34 MT2A Mtch2 Mx1 Naa35 Nabp1 Nars1 Nde1 Nid2 Ninj1 Nit1 Nkain1 Nr1h3 Nr4a1 Nrp1 Nrtn
Nucb2 Nup93 Nupr1 Ocel1 Odc1 Ogdh Ogfod2 Osmr Oxct1 Papss2 Parp6 Parp8 Pcsk1 Pdgfa Pdia6 Pdx1 Per2 Pex2 Ggt1 Phb1 Pigk Pigr Pik3c3 Pltp Pnliprp1
Pnliprp2 Polr2k Pomgnt1 Pon2 Ppp1r1a Pprc1 Pradc1 Prdx6 Prkd1 Prmt1 Prom1 Prrg2 Prss2 PRSS3P1 Psen2 Ptpn6 Ptprcap Ptprf Ptrh1 Pxk Rab24 Rad17 Ranbp9 Rasd1 Rasip1
Rbm10 Rnase1 Rpl21 Rpl7l1 Rrbp1 Rrp7a S100a8 Samm50 Sec61a1 Selenot Shisa5 Slc1a4 Slc22a23 Slc2a2 Slc35b1 Slc41a1 Smap1 Smarca2 Smarce1 Smim1 Snhg11 Spock2 Spred2 Sra1 St6gal1
Stat1 Sumf1 Sycn Tada1 Tars1 Tbl2 Tbpl1 Tek Tesk1 Tff2 Th Thap7 Thrsp Tie1 Tmed3 Tmem150a Tmem205 Tmem229b Tmem50b Tom1 Tradd Traf1 Trappc1 Tspan33 U2af1l4
Uba5 Ubxn4 Ubxn8 Uggt1 Uqcc2 Uqcr11 Vegfa Vil1 Vma22 Vps16 Wars1 Wsb2 Xbp1 Zg16
